Organism: Homo sapiens
Source: Harmonizome dataset CMAP Signatures of Differentially Expressed Genes for Small Molecules
Set type: small molecule perturbation
Association: gene-small molecule associations by differential expression of gene following small molecule perturbation
Measurement: gene expression by microarray

Increased expression (99):
- HSPA2 (heat shock protein family A (Hsp70) member 2)
- HAAO (3-hydroxyanthranilate 3,4-dioxygenase)
- SLC16A7 (solute carrier family 16 member 7)
- VASH2 (vasohibin 2)
- FOXN2 (forkhead box N2)
- CD70 (CD70 molecule)
- SYT5 (synaptotagmin 5)
- MTAP (methylthioadenosine phosphorylase)
- RAD50 (RAD50 double strand break repair protein)
- ICOSLG (inducible T cell costimulator ligand)
- NINJ2 (ninjurin 2)
- RAB11FIP5 (RAB11 family interacting protein 5)
- FRMD1 (FERM domain containing 1)
- KIF5A (kinesin family member 5A)
- MRPS12 (mitochondrial ribosomal protein S12)
- RBFOX2 (RNA binding fox-1 homolog 2)
- IL12RB1 (interleukin 12 receptor subunit beta 1)
- SULT4A1 (sulfotransferase family 4A member 1)
- SLC5A2 (solute carrier family 5 member 2)
- ENTPD5 (ectonucleoside triphosphate diphosphohydrolase 5)
- MLH3 (mutL homolog 3)
- GATA2 (GATA binding protein 2)
- RMND5A (required for meiotic nuclear division 5 homolog A)
- SYNGR1 (synaptogyrin 1)
- VAMP2 (vesicle associated membrane protein 2)
- GIMAP5 (GTPase, IMAP family member 5)
- PLEKHF1 (pleckstrin homology and FYVE domain containing 1)
- RPH3A (rabphilin 3A)
- NPIPB3 (nuclear pore complex interacting protein family member B3)
- TPSD1 (tryptase delta 1)
- TRMT1 (tRNA methyltransferase 1)
- DNASE2 (deoxyribonuclease 2, lysosomal)
- WFDC2 (WAP four-disulfide core domain 2)
- TAPBP (TAP binding protein)
- COL10A1 (collagen type X alpha 1 chain)
- MVK (mevalonate kinase)
- XRCC4 (X-ray repair cross complementing 4)
- DAPK2 (death associated protein kinase 2)
- LTB (lymphotoxin beta)
- WSB1 (WD repeat and SOCS box containing 1)
- MT3 (metallothionein 3)
- MINDY3 (MINDY lysine 48 deubiquitinase 3)
- EXPH5 (exophilin 5)
- ATP9A (ATPase phospholipid transporting 9A)
- CLSTN2 (calsyntenin 2)
- YOD1 (YOD1 deubiquitinase)
- NF1 (neurofibromin 1)
- SORBS2 (sorbin and SH3 domain containing 2)
- CNN1 (calponin 1)
- KDM4B (lysine demethylase 4B)
- SLCO1A2 (solute carrier organic anion transporter family member 1A2)
- RPL10 (ribosomal protein L10)
- ELK1 (ETS transcription factor ELK1)
- CELSR3 (cadherin EGF LAG seven-pass G-type receptor 3)
- RNF19B (ring finger protein 19B)
- CFAP410 (cilia and flagella associated protein 410)
- PDE12 (phosphodiesterase 12)
- DOK5 (docking protein 5)
- CACNB1 (calcium voltage-gated channel auxiliary subunit beta 1)
- MYOZ1 (myozenin 1)
- GPD2 (glycerol-3-phosphate dehydrogenase 2)
- APOM (apolipoprotein M)
- OR7E47P (olfactory receptor family 7 subfamily E member 47 pseudogene)
- H2AC17 (H2A clustered histone 17)
- LILRA2 (leukocyte immunoglobulin like receptor A2)
- TPST1 (tyrosylprotein sulfotransferase 1)
- ACRV1 (acrosomal vesicle protein 1)
- CNR2 (cannabinoid receptor 2)
- ULK1 (unc-51 like autophagy activating kinase 1)
- KHK (ketohexokinase)
- LOC257152
- GK (glycerol kinase)
- NRP1 (neuropilin 1)
- DDX54 (DEAD-box helicase 54)
- NEURL1 (neuralized E3 ubiquitin protein ligase 1)
- PEX5L (peroxisomal biogenesis factor 5 like)
- SIRT4 (sirtuin 4)
- SOCS2 (suppressor of cytokine signaling 2)
- ARRB1 (arrestin beta 1)
- DNAI4 (dynein axonemal intermediate chain 4)
- HCFC1R1 (host cell factor C1 regulator 1)
- P2RY1 (purinergic receptor P2Y1)
- MTSS2 (MTSS I-BAR domain containing 2)
- TTN (titin)
- PLAC1 (placenta associated 1)
- LIMD2 (LIM domain containing 2)
- MYCN (MYCN proto-oncogene, bHLH transcription factor)
- PHC3 (polyhomeotic homolog 3)
- TNNT1 (troponin T1, slow skeletal type)
- CRACDL (CRACD like)
- FN1 (fibronectin 1)
- HIVEP3 (HIVEP zinc finger 3)
- DRD2 (dopamine receptor D2)
- KIR2DS1 (killer cell immunoglobulin like receptor, two Ig domains and short cytoplasmic tail 1)
- GOSR2 (golgi SNAP receptor complex member 2)
- IGFBP3 (insulin like growth factor binding protein 3)
- ATP10B (ATPase phospholipid transporting 10B (putative))
- TRO (trophinin)
- ZNF510 (zinc finger protein 510)

Decreased expression (100):
NT5M, PGM3, CSAD, PEX13, KLF1, LILRB4, DAAM1, RNF19A, F8, SNRPN, CEP85, GALNS, STARD8, EDEM2, BCL2A1, BCL2L2, S1PR4, CPPED1, PWAR5, ZNF280D, NPM3, DPY19L2P2, CSF1R, ZNF480, QTRT1,
TUBA3C, KDM5C, GSTA4, RETREG1, MTRF1, ADGRE5, FHIT, ZDHHC13, BPI, UFSP2, NDUFAF7, GAB2, EXD2, CDA, CXCR2, VOPP1, KLHL21, XRCC1, TRIM68, C3, THEM6, TRAF6, ZC3H12A, PDE6C, DHX57,
APPL2, ZNF16, GPATCH3, BRMS1, URGCP, ZNF580, TRAPPC13, MUL1, APOBR, CASP7, RHOC, GDI1, EIF2AK2, DDHD2, SMA4, RARS1, SYNJ2BP, USF2, TRIM16, TRPC4AP, CNP, H2AC14, PLEKHO2, SP140L, SRBD1,
IFT81, EDC3, PDZD8, TUBGCP5, GTF2H2B, CYSLTR1, PPARG, ASPSCR1, MKLN1, GNA13, KMT5A, ZNF222, ENTPD6, GNG11, ABHD17B, DSE, KLF13, BAHCC1, TOMM34, EIF4ENIF1, WDR19, SLC35E3, MAPK3, GPS1, NBEAL2

Gene set: nitrofurantoin-2341
